CPC004 HCC515 6H-alclometazone dipropionate-10.0
Homo sapiens, Enrichr library LINCS L1000 Chem Pert

Set type: genes differentially expressed after treatment with a drug or compound
Resource: https://clue.io/

Up-regulated or higher (138):
CHAC1, EPB41L1, C11orf71, ANXA7, DNAJA2, EPS15, ING1, CUL4B, AURKA, CYP1A2, BRD3OS, OAT, NCR1, ERG, PKLR, PRDX1, PATJ, IGHM, NCAPD2, SHTN1, RNF34, GTF2H2B, ACAA2, ZNF10, PSG3,
COPZ1, IQSEC3, TAF4, PREPL, APOBEC3A, NPHP4, LAP3, ATP6V0E1, INF2, DAPK1, BUB1, ETF1, HS3ST3A1, EHD2, RPS6KB1, ABCD3, EDA, KIF1B, FBXO21, MARS1, SMYD3, KDM4C, TAF6, PLPBP, ICAM2,
ACTL7A, CCDC59, CERS4, ADRA2B, LEPR, ITCH, GYPA, GCLC, ARID5B, HDC, PTH, TIPARP, BTF3P11, PDGFA, ARMH3, HBS1L, NHLRC2, GIT2, CCNB2, TRIM13, FRZB, TBC1D1, NFATC3, MBNL1, ARHGAP12,
CYTH1, B4GALT3, ADGRG1, ARFGAP1, PCM1, DNAH3, AP3S2, LGI1, PDIA5, BCAP29, HPCAL1, AMDHD2, IL16, KCNJ5, WASHC3, CERK, CTSE, REEP4, POLR2I, JMJD7, ARFIP1, CHCHD7, FAH, ADH5, DDX31,
RPA1, GNAT1, ATP6V1E1, CLDN18, KCND3, ALDH6A1, AGO2, NPEPL1, AOX1, CLCNKB, OGT, IKZF1, C2orf68, ANP32A, RREB1, PRCP, GJB3, WIPF2, ZNF335, GOSR2, CUL5, ACOT7, FSD1, OR10J1, PGAM1,
NR0B2, INVS, FGFR3, APOE, INTS9, APOBEC3B, IFRD2, NR0B1, HUNK, ANK1, INPP5B, SMNDC1, BTBD2

Down-regulated or lower (63):
- SYK (spleen associated tyrosine kinase)
- H2BC8 (H2B clustered histone 8)
- CYP3A43 (cytochrome P450 family 3 subfamily A member 43)
- DOCK5 (dedicator of cytokinesis 5)
- TFAP2A (transcription factor AP-2 alpha)
- BTN2A2 (butyrophilin subfamily 2 member A2)
- ALX3 (ALX homeobox 3)
- CALR (calreticulin)
- ATP2C1 (ATPase secretory pathway Ca2+ transporting 1)
- REX1BD (required for excision 1-B domain containing)
- CHPF2 (chondroitin polymerizing factor 2)
- XBP1 (X-box binding protein 1)
- PKP1 (plakophilin 1)
- C6orf62 (chromosome 6 open reading frame 62)
- CALU (calumenin)
- FZD2 (frizzled class receptor 2)
- BGN (biglycan)
- SPAG7 (sperm associated antigen 7)
- CD164 (CD164 molecule)
- SZRD1 (SUZ RNA binding domain containing 1)
- CDADC1 (cytidine and dCMP deaminase domain containing 1)
- AMN (amnion associated transmembrane protein)
- CIB2 (calcium and integrin binding family member 2)
- ZPBP (zona pellucida binding protein)
- CARMIL1 (capping protein regulator and myosin 1 linker 1)
- HNRNPAB (heterogeneous nuclear ribonucleoprotein A/B)
- DBH (dopamine beta-hydroxylase)
- ATP5F1E (ATP synthase F1 subunit epsilon)
- CDKN2D (cyclin dependent kinase inhibitor 2D)
- FAM149B1 (family with sequence similarity 149 member B1)
- HOMER2 (homer scaffold protein 2)
- LCOR (ligand dependent nuclear receptor corepressor)
- SH3BP5 (SH3 domain binding protein 5)
- GDPD5 (glycerophosphodiester phosphodiesterase domain containing 5)
- DHRS2 (dehydrogenase/reductase 2)
- ARMC9 (armadillo repeat containing 9)
- RAC2 (Rac family small GTPase 2)
- COL10A1 (collagen type X alpha 1 chain)
- ATXN7L1 (ataxin 7 like 1)
- BAHD1 (bromo adjacent homology domain containing 1)
- EIF6 (eukaryotic translation initiation factor 6)
- WDR26 (WD repeat domain 26)
- GLRX (glutaredoxin)
- FGA (fibrinogen alpha chain)
- AMACR (alpha-methylacyl-CoA racemase)
- CLN3 (CLN3 lysosomal/endosomal transmembrane protein, battenin)
- TPGS2 (tubulin polyglutamylase complex subunit 2)
- ADI1 (acireductone dioxygenase 1)
- CPNE6 (copine 6)
- DNAH6 (dynein axonemal heavy chain 6)
- CCHCR1 (coiled-coil alpha-helical rod protein 1)
- CFLAR (CASP8 and FADD like apoptosis regulator)
- DCAF8 (DDB1 and CUL4 associated factor 8)
- TMEM97 (transmembrane protein 97)
- NPR2 (natriuretic peptide receptor 2)
- OGFRL1 (opioid growth factor receptor like 1)
- HHEX (hematopoietically expressed homeobox)
- ATP6V1C1 (ATPase H+ transporting V1 subunit C1)
- AKR1B1 (aldo-keto reductase family 1 member B)
- CD24 (CD24 molecule)
- FDFT1 (farnesyl-diphosphate farnesyltransferase 1)
- COL8A1 (collagen type VIII alpha 1 chain)
- OXA1L (OXA1L mitochondrial inner membrane insertase)
